# MBD4

Organism: Homo sapiens
Source: Harmonizome dataset CM4AI KOLF21J CRISPRi Gene Perturbation Atlas
Set type: gene perturbation
Association: gene-gene perturbation associations by differential expression of gene A following perturbation of gene B
Measurement: gene expression by RNA-seq

methyl-CpG binding domain protein 4. The protein encoded by this gene is a member of a family of nuclear proteins related by the presence of a methyl-CpG binding domain (MBD). These proteins are capable of binding specifically to methylated DNA, and some members can also repress transcription from methylated gene promoters. This protein contains an MBD domain at the N-terminus that functions both in binding to methylated DNA and in protein interactions and a C-terminal mismatch-specific glycosylase domain that is involved in DNA repair. Alternatively spliced transcript variants encoding multiple isoforms have been observed for this gene. [provided by RefSeq, Jan 2013] (NCBI Entrez Gene Database, 8930)

Increased expression (231):
CTXND1, ELFN2, CPLX4, CCDC9B, LRRC10B, CLEC6A, MR1, CRYBB3, ITGB3, VWA3B, FAM161B, TNR, SYNE3, ACSL5, FETUB, TYROBP, TNFRSF6B, HNF1B, PRDM12, SPRR2E, WEE2, CASQ1, GPRC5A, DLX4, PHACTR3,
MRC1, PLGLB2, NHLRC1, HCLS1, MMP20, IL2RA, FAM110D, SAG, SLC39A12, TAS2R43, ITIH3, ABCA6, SRGN, GREM1, DNAH8, CHRDL2, ASCL3, CACNG3, MAGEC3, ICAM2, IRX4, IRX1, NPR3, TWIST1, FAM81B,
SMCO3, TMPRSS15, SETSIP, SPATA22, C15orf62, PLIN1, IL22RA2, OR2D2, SLC46A2, TARM1, FBXL8, MYH13, SLC5A1, FAM187B, GDF10, NDRG1, TLR6, HHEX, ELAVL4, REG4, CCDC92, TRIM10, CELA3A, OC90, GPR37L1,
ACVRL1, RLN3, OR52B6, LCN12, GFI1, TRIM77, DIRAS2, TUBA4B, SMCP, UCP3, TMEM191B, AIF1L, WNT9B, ARMC12, RAX, FOXN4, LRRC38, UPK1B, HTR1B, KCNV1, CTXN2, SPATA9, LY6S-AS1, PLA1A, ANKRD20A1,
C1orf232, LOC124903372, KCNN4, MUC13, DRD1, ENTPD8, CFB, ALDH3B1, HUS1B, APOC2, GSTA2, SPHKAP, MZB1, OR52N1, SLC36A2, CPN2, SPATA31G1, IL27, SERPINB7, POU4F1, ERVV-2, IGIP, C1orf105, OR13G1, GCGR,
CD27, SPMIP9, SLC38A3, NT5C1A, APOC3, CLCA1, RBMXL3, MYF5, FNDC8, DERPC, CIDEA, CYP21A2, TECRL, KCNA7, LST1, ADGRG3, FUT3, PPY, HTRA4, FGF17, DUSP8, TCEA3, SERPINB12, GOLGA6D, PLPP4,
TBXT, CYP2A6, ANKRD60, CXCR5, CLRN2, HHLA2, ARR3, ADORA3, PLAAT4, KLHL2, IHO1, CPA2, DENND2D, ZNF620, TNN, TXNL4A, TNNI1, RPS19, VPS35, ZNF605, SIGIRR, ZCCHC3, ESF1, LOC122539214, TNS3,
GMPPB, CABLES2, NPIPB12, TUBB, RGPD4, MROH8, CLU, NPNT, CDK2, SLC5A5, PDGFRB, EPCAM, SLC9D1, LRRC8B, TRIM50, ISYNA1, CCT3, SKAP1, EXO5, RNF8, SMG9, VASP, ZSWIM9, ZNF717, ENTREP3,
SLC25A17, ARHGAP40, KCNK15, PLEKHJ1, SHC4, CCAR2, GM2A, TCEAL3, RMDN2, HSPG2, ESRP2, TMED1, CTNS, IVD, EIF3K, VASH1, RPL17, S100A11, ALKBH5, MRPL54, MRFAP1L1, CFAP52, CLDN3, KPNA6, SRSF5,
ZNF518B, FLT3, CAPN3, PSME2, H3C2, B4GALT7

Decreased expression (115):
SFN, IGSF23, SPSB1, BMX, SPOCD1, ADCY10, TRMT1, PHC3, GRAMD2B, ZNF534, WBP2NL, POTEJ, ACTL8, LRTM3, ANXA1, ZNF396, LPA, RPS6KA5, PTGER2, BRINP3, MED16, C6orf58, PPBP, SPOCK2, TMEM184A,
CD34, C16orf54, LIX1, CATSPERD, KCNA6, LTB, PDCD1LG2, VWF, INSM1, GOLGA6L10, ITGAD, CITED1, CCN5, CATSPERT, GOLGA8N, CFP, GJD2, CLEC4G, RSPH10B2, RSPH14, CFAP47, SPINK9, P2RX2, PRMT8, ENKUR,
TUFM, BBS12, CLTA, COL24A1, ASPM, HHIPL1, LRRC8E, ZNF142, SPEF2, VSIG10L, EIF3F, DERL2, ZNF571, CCNP, NETO2, PEX13, SCAND3, ZNF300, FBXW5, ZNF471, TINF2, AFF4, FAM131C, LARP7, CYSRT1,
GPBP1L1, NT5DC1, DCTD, PRKRA, SMARCA1, FAM24B, SYBU, MYH2, EXOC1, INCA1, CNTN2, DDX54, ARHGAP21, NSUN7, CEP250, DR1, PLPPR5, RAB5A, NRXN3, GATD1, ZZEF1, KIF18A, C19orf18, C9orf153, ANGEL1,
DNAJC11, CLSTN1, GNG12, CA3, GADD45A, SNORC, CCDC102B, NUP214, IL17RB, TCEA2, BOP1, DORIP1, POLR1C, TEFM, GPATCH2
